Thiothixene
Homo sapiens, Enrichr library Proteomics Drug Atlas 2023

Set type: proteins whose abundance changes after treatment with a compound
Resource: https://www.nature.com/articles/s41587-022-01539-0

Up-regulated or higher (150):
TM7SF2, JAK1, PLD3, FASN, SQLE, APOB, TMEM200A, BMPR1A, MICB, IDI1, LSS, ACAT2, JAG1, TYK2, IL6ST, LDLR, NBR1, GNE, MFAP3L, MLXIPL, HMOX1, NDFIP2, TNFRSF21, LYPD3, NPDC1,
OSMR, SLC43A2, SLC16A6, MVD, TMEM248, MICA, B4GALT5, KCNN4, APP, EPHB3, PSAP, UST, TNFRSF12A, SDCBP, LAPTM4A, TMEM97, HMGCS1, CALCOCO2, MYRF, FAT1, NR4A2, NEU1, ABCB1, SERINC5, GABARAPL1,
NDRG1, LIFR, MTMR4, AREG, CD63, TAX1BP1, PTTG1IP, FRRS1, LPIN1, SREBF2, GRN, DHCR24, RNF130, COL6A3, LRP6, ATRN, NSDHL, SQSTM1, ACLY, ITGB2, SCD, PTPRS, F5, ALDOC, ZNF646,
ABHD17B, TMEM59, ACVR1B, ITM2B, SUCO, FDPS, PBXIP1, SERINC1, DCHS1, HSD17B7, ITM2C, DHCR7, TMEM135, MYH15, SGCE, H1-0, TMEM185B, SPINT2, DDR1, FGFR4, NDFIP1, CDKN1A, LRP10, FADS1, ACSS2,
RNF149, PCSK9, FBXL20, CDKN1C, IGSF8, PDE9A, TNFRSF10D, FAR1, MVK, APLP2, SNCA, MSMO1, NCOA4, HMGCR, SBSN, MPZL2, TACSTD2, RDH11, ERG28, HRH1, FGFBP1, HIF1A, SLC38A2, SCNN1A, PRF1,
FDFT1, RNF13, PRXL2A, IFNGR1, CASP10, PLPP3, SLC71A2, FTL, TNFRSF10B, TTC3, F2RL1, CYP51A1, MCL1, COL13A1, ACVR2A, KCNK5, APOE, HGFAC, SGMS2, SC5D, TSPAN3, PPP1R15A, MFGE8, PFKFB4, MAP1LC3B2

Down-regulated or lower (147):
- AADAT (aminoadipate aminotransferase)
- ABCA3 (ATP binding cassette subfamily A member 3)
- ACAD10 (acyl-CoA dehydrogenase family member 10)
- ADM (adrenomedullin)
- AFG1L (AFG1 like ATPase)
- ALDOA (aldolase, fructose-bisphosphate A)
- ANAPC16 (anaphase promoting complex subunit 16)
- ANKRD39 (ankyrin repeat domain 39)
- ANTKMT (adenine nucleotide translocase lysine methyltransferase)
- ARSK (arylsulfatase family member K)
- ASAH1 (N-acylsphingosine amidohydrolase 1)
- ASPM (assembly factor for spindle microtubules)
- ASTE1 (asteroid structure-specific endonuclease 1)
- ATP5F1D (ATP synthase F1 subunit delta)
- ATP9B (ATPase phospholipid transporting 9B)
- ATPAF1 (ATP synthase mitochondrial F1 complex assembly factor 1)
- AXIN2 (axin 2)
- BCL2L12 (BCL2 like 12)
- BET1 (Bet1 golgi vesicular membrane trafficking protein)
- BID (BH3 interacting domain death agonist)
- BMP1 (bone morphogenetic protein 1)
- BOD1 (biorientation of chromosomes in cell division 1)
- C1QTNF3 (C1q and TNF related 3)
- CBY1 (chibby 1, beta catenin antagonist)
- CCN1 (cellular communication network factor 1)
- CCNB1 (cyclin B1)
- CDC20 (cell division cycle 20)
- CDCA4 (cell division cycle associated 4)
- CDCA5 (cell division cycle associated 5)
- CDK6 (cyclin dependent kinase 6)
- CEBPA (CCAAT enhancer binding protein alpha)
- CEP72 (centrosomal protein 72)
- CHTF8 (chromosome transmission fidelity factor 8)
- CKS2 (CDC28 protein kinase regulatory subunit 2)
- CLN5 (CLN5 lysosomal BMP synthase)
- CMC4 (C-X9-C motif containing 4)
- COA4 (cytochrome c oxidase assembly factor 4 homolog)
- COQ7 (coenzyme Q7, hydroxylase)
- COX10 (cytochrome c oxidase assembly factor heme A:farnesyltransferase COX10)
- DDT (D-dopachrome tautomerase)
- DESI1 (desumoylating isopeptidase 1)
- DKK1 (dickkopf Wnt signaling pathway inhibitor 1)
- DNAAF2 (dynein axonemal assembly factor 2)
- DOHH (deoxyhypusine hydroxylase)
- DONSON (DNA replication fork stabilization factor DONSON)
- DPF1 (double PHD fingers 1)
- E2F7 (E2F transcription factor 7)
- EIF1AX (eukaryotic translation initiation factor 1A X-linked)
- ENO1 (enolase 1)
- EPDR1 (ependymin related 1)
- ERH (ERH mRNA splicing and mitosis factor)
- F3 (coagulation factor III, tissue factor)
- FANCG (FA complementation group G)
- FBP2 (fructose-bisphosphatase 2)
- FOXRED2 (FAD dependent oxidoreductase domain containing 2)
- GALNT5 (polypeptide N-acetylgalactosaminyltransferase 5)
- GATD1 (glutamine amidotransferase class 1 domain containing 1)
- GLA (galactosidase alpha)
- GPC4 (glypican 4)
- HAUS7 (HAUS augmin like complex subunit 7)
- HSBP1 (heat shock factor binding protein 1)
- HSCB (HscB mitochondrial iron-sulfur cluster cochaperone)
- ISCA2 (iron-sulfur cluster assembly 2)
- ITGB3BP (integrin subunit beta 3 binding protein)
- ITGB5 (integrin subunit beta 5)
- JUN (Jun proto-oncogene, AP-1 transcription factor subunit)
- KIF22 (kinesin family member 22)
- KNSTRN (kinetochore localized astrin (SPAG5) binding protein)
- LCMT1 (leucine carboxyl methyltransferase 1)
- LPCAT2 (lysophosphatidylcholine acyltransferase 2)
- M1AP (meiosis 1 associated protein)
- MALSU1 (mitochondrial assembly of ribosomal large subunit 1)
- MCOLN3 (mucolipin TRP cation channel 3)
- MEST (mesoderm specific transcript)
- MIEN1 (migration and invasion enhancer 1)
- MORC4 (MORC family CW-type zinc finger 4)
- MRM2 (mitochondrial rRNA methyltransferase 2)
- MTRF1L (mitochondrial translation release factor 1 like)
- MYBL2 (MYB proto-oncogene like 2)
- NAAA (N-acylethanolamine acid amidase)
- NDRG2 (NDRG family member 2)
- NDUFAF3 (NADH:ubiquinone oxidoreductase complex assembly factor 3)
- NDUFAF6 (NADH:ubiquinone oxidoreductase complex assembly factor 6)
- NDUFB8 (NADH:ubiquinone oxidoreductase subunit B8)
- NEK2 (NIMA related kinase 2)
- NUDT18 (nudix hydrolase 18)
- NUDT8 (nudix hydrolase 8)
- OGG1 (8-oxoguanine DNA glycosylase)
- OSGEPL1 (O-sialoglycoprotein endopeptidase like 1)
- PCLO (piccolo presynaptic cytomatrix protein)
- PDSS1 (decaprenyl diphosphate synthase subunit 1)
- PFDN5 (prefoldin subunit 5)
- PHF20 (PHD finger protein 20)
- PIH1D1 (PIH1 domain containing 1)
- PLK1 (polo like kinase 1)
- PMF1 (polyamine modulated factor 1)
- POLQ (DNA polymerase theta)
- POLR1D (RNA polymerase I and III subunit D)
- POLR2I (RNA polymerase II subunit I)
- PPP1R3D (protein phosphatase 1 regulatory subunit 3D)
- PPT1 (palmitoyl-protein thioesterase 1)
- RAD51 (RAD51 recombinase)
- RAD54L (RAD54 like)
- RASSF5 (Ras association domain family member 5)
- RBFA (ribosome binding factor A)
- RCHY1 (ring finger and CHY zinc finger domain containing 1)
- RMI2 (RecQ mediated genome instability 2)
- RNASEH2C (ribonuclease H2 subunit C)
- RND3 (Rho family GTPase 3)
- RRM2 (ribonucleotide reductase regulatory subunit M2)
- SDHAF3 (succinate dehydrogenase complex assembly factor 3)
- SDHB (succinate dehydrogenase complex iron sulfur subunit B)
- SET (SET nuclear proto-oncogene)
- SETD9 (SET domain containing 9)
- SEZ6L2 (seizure related 6 homolog like 2)
- SH3BP4 (SH3 domain binding protein 4)
- SIVA1 (SIVA1 apoptosis inducing factor)
- SLC25A21 (solute carrier family 25 member 21)
- SON (SON DNA and RNA binding protein)
- SPAG5 (sperm associated antigen 5)
- SYTL2 (synaptotagmin like 2)
- SYTL3 (synaptotagmin like 3)
- THAP9 (THAP domain containing 9)
- TK1 (thymidine kinase 1)
- TLL2 (tolloid like 2)
- TMEM14C (transmembrane protein 14C)
- TOP1MT (DNA topoisomerase I mitochondrial)
- TOP2A (DNA topoisomerase II alpha)
- TOR1AIP2 (torsin 1A interacting protein 2)
- TRMT112 (tRNA methyltransferase activator subunit 11-2)
- TXN2 (thioredoxin 2)
- TYMS (thymidylate synthetase)
- UBE2C (ubiquitin conjugating enzyme E2 C)
- UBE2L6 (ubiquitin conjugating enzyme E2 L6)
- UCK1 (uridine-cytidine kinase 1)
- UNC93B1 (unc-93B1 regulator of TLR signaling)
- UPRT (uracil phosphoribosyltransferase homolog)
- USP22 (ubiquitin specific peptidase 22)
- USPL1 (ubiquitin specific peptidase like 1)
- YPEL5 (yippee like 5)
- ZCCHC10 (zinc finger CCHC-type containing 10)
- ZMYND19 (zinc finger MYND-type containing 19)
- ZNF12 (zinc finger protein 12)
- ZNF239 (zinc finger protein 239)
- ZNF57 (zinc finger protein 57)
- ZSCAN25 (zinc finger and SCAN domain containing 25)
- ZUP1 (zinc finger containing ubiquitin peptidase 1)
